PTPRH
Homo sapiens, Harmonizome dataset LINCS L1000 CMAP CRISPR Knockout Consensus Signatures

protein tyrosine phosphatase, receptor type, H. The protein encoded by this gene is a member of the protein tyrosine phosphatase (PTP) family. PTPs are known to be signaling molecules that regulate a variety of cellular processes including cell growth, differentiation, mitotic cycle, and oncogenic transformation. This PTP possesses an extracellular region, a single transmembrane region, and a single intracytoplasmic catalytic domain, and thus represents a receptor-type PTP. The extracellular region contains eight fibronectin type III-like repeats and multiple N-glycosylation sites. The gene was shown to be expressed primarily in brain and liver, and at a lower level in heart and stomach. It was also found to be expressed in several cancer cell lines, but not in the corresponding normal tissues. Alternative splicing results in multiple transcript variants. [provided by RefSeq, Jun 2009] (NCBI Entrez Gene Database, 5794)

Link: https://ncbi.nlm.nih.gov/gene/5794
Set type: gene perturbation
Association: gene-gene associations by differential expression of gene A following perturbation of gene B
Measurement: gene expression by L1000 assay

Increased expression (250):
MAP7, RPS4Y1, GNAS, KDM5D, EIF1AY, SSBP2, GAPDH, FOLR1, DDX3Y, IFITM3, LDOC1, FST, PCP4, DNAJC12, SOSTDC1, SPTSSA, IFI6, MSMO1, TMEM158, EIF5A, JCHAIN, ALDH3A2, HS2ST1, CD59, SH3BGRL,
ARPP19, MREG, FOXG1, ATP5F1E, BTG3, CD52, PTP4A1, CD69, PDCD10, LAPTM4B, COMMD8, UXT, SFTPB, NEBL, PRSS21, ATP6V1D, TPM4, ST6GALNAC5, COCH, NPR3, LITAF, IGFBP2, SFTPD, GJA1, GPR88,
DNMT3A, EREG, SLC25A14, MLF1, CHKB, NPY, GARS1, CRABP1, SELENOT, TPD52L1, SPINK2, SFTPA2, MLPH, USP9Y, SOCS2, BEX3, NXN, ABCF1, TCL1A, SERPINI1, KLK5, BCL11A, GLOD4, S100A2, MAP3K5,
CAPZB, GUCY1A1, LTF, PRELID3B, SCGB1D2, PON3, ARG1, CEP70, YME1L1, STK26, SELENOF, ACTR3, MS4A1, HACD1, CPS1, CASP2, CHAC1, MARCHF6, CXCL13, PRG2, FAM162A, SKIC8, NRGN, ATXN1, GPR37,
CADM1, KRT5, SUMO1, ANXA3, COL4A5, PPP2R5C, KRT7, DLK1, FGG, HINT1, ALCAM, BEX4, PDP1, C21orf91, RAD23B, PENK, TYRP1, GLS, VTCN1, RNF167, SNX3, PEG10, CXCL2, HAL, DNASE2,
SLC39A8, TSPAN6, ZNF652, ATP5PB, KRT19, COL4A6, COL11A1, IDI1, MICAL2, SIRT3, EFHC2, RNF5, RBX1, SRP9, FTH1, ARFGAP3, ANO3, AKR1B1, CRYM, FASTKD3, LAMTOR3, YBX3, CSRP3, MZB1, SFTPC,
ARPP21, PHYH, ANAPC13, TMEM126B, ITPR1, CD84, SGMS1, ESD, HEY1, SORT1, STAT3, CAPZA1, ATP6V0E1, ASGR2, EPHA4, TFDP2, NPC2, MPO, TTTY15, PDE2A, EIF2S3, EAPP, GFAP, PXMP4, AMIGO2,
STXBP2, ARL8B, ARF3, TM4SF1, PEX2, SSR3, SELENOP, TOLLIP, TBL1X, GGH, INHBA, CPA3, IFITM2, SLC38A2, CD9, KRT81, POLR2L, VCAM1, SQLE, GSK3B, CST6, MAPK1, MRPL13, TRMT2B, ZNF43,
SLC38A1, ZFP36L1, CYP17A1, ZNF91, CA12, PLA2G4A, CD79B, IFT122, DEAF1, RNF139, SERPIND1, RPS5, GAMT, DCT, TOPORS, DSC2, MED28, SCN3A, CACNA1A, IL17RC, IFT57, UBE2G1, NDUFB5, ERG28, KYAT3,
BANF1, HPN, CNBP, SSX2IP, POLE3, PGC, SMYD3, ODC1, GRIA2, SHISAL1, MORF4L1, FABP7, ARF4, MT3, DLST, RIPOR2, SRSF10, PRSS8, MMP9, CWH43, CD79A, VPREB3, KCNS3, RPL26L1, ACTR2

Decreased expression (250):
SMC1A, XIC, PTK2, CASP10, BHLHE41, ALDH1A1, RGS5, C3, PSMD4, ADIRF, TFF1, LRP4, LHFPL6, GPX2, HOXC6, PLIN2, SFRP1, TSPAN8, AKAP12, TMT1A, COL14A1, TCTA, XPO7, RNF128, FGFR1,
TFF3, ASXL2, ABCA8, APOLD1, PAN2, MTUS1, RRAGA, MSANTD2, NID1, IGF1, COQ8A, PHLDA1, FIS1, LAMA4, TSPAN7, TM9SF3, RARRES1, TCN1, TMEM176B, CYP1A1, PCSK5, EPS8, VWF, UBA1, PIR,
COL15A1, MATN2, APOD, ACADVL, HILPDA, SAMD4A, CFD, NR2F2, NLGN4X, RNASET2, BEX1, FABP4, PTCH1, COX7A1, KANK1, SORBS1, KDM6A, OPHN1, CD93, NRN1, AGR2, LEF1, COL5A2, ERAP2, AKR1C3,
ABCG2, THBS4, PLAT, SCD5, ITIH5, SERPINA1, FCGBP, CDC14B, NID2, G0S2, CAV1, SPARC, DTX4, EHD3, PDK4, HSPB8, NPY1R, ADIPOQ, RALBP1, SLC2A1, PALMD, CX3CR1, GPRC5B, ISLR, GOLGA8H,
KCNJ16, PRF1, SPINK1, DMD, TJP2, FERMT1, FBLN2, BIRC3, TRAPPC2, MAFB, FILIP1L, HEPH, SIDT2, TGFBR3, AHNAK, GAREM1, RIN2, DYNC1H1, CRYBG1, FA2H, OLFML3, CRISPLD2, KLF2, NELL2, UCHL1,
ENPEP, STC1, ZRSR2, GIMAP4, EIF1AX, GPI, CEACAM5, TRIM29, JAM3, PBK, ECM2, AFF1, FXYD5, WNT5A, LAMB1, S100A8, SASH1, NFE2L3, CAV2, VCL, XK, SPRY2, IGFBP6, EGR2, OFD1,
ARL14, HBB, UST, MAGED1, FCGR2A, TNS1, PPARG, ASAP2, MFAP5, LAMA2, ITSN1, MSN, KRT20, AOC3, DPM3, NHS, PTPRN2, FXYD3, ADD3, GNAQ, DOCK9, SORL1, FGL2, MUC4, SLC19A2,
COL16A1, MX2, SRGAP3, PDZK1IP1, FBL, CHRDL1, ASPA, LYZ, PI3, ADGRG2, FBP1, MGP, RRS1, TWIST1, DAPK1, VCP, CDH1, IMPDH1, CDC20, LIPG, LGALS13, PSMD11, PCMTD2, TBC1D9, CCN2,
FBLN1, CYP26B1, CHEK2, PLA2G2A, SEMA6A, IRS2, APOL1, SLC30A1, MDFIC, ZCCHC24, LONP2, SEMA3G, NCAPD3, DHRS2, MS4A6A, CEBPA, TNFAIP2, SLC6A8, PUDP, RBM6, MICAL1, MAGED2, ITM2C, ATF5, NFIB,
NAE1, MMP1, ANPEP, CEBPB, TRIB2, CLEC11A, ADGRF5, BSCL2, TNFSF10, HOXB7, LGALS4, NOTCH3, MORC4, NASP, PDGFRL, PFKFB3, MXRA5, OSR2, PLXDC1, PDGFRB, ESYT1, CDC25B, CES3, MID1, INPP4A
